Screen: Increased/decreased drug resistance in NALM-6, Mubritinib 200.0 nM
Species: Homo sapiens
Database: BioGRID ORCS
Description: Hit genes with a negative RANKS score show synthetic lethality with mubritinib treatment upon KO|Hit genes with a positive RANKS score show increased resistance to mubritinib treatment
Cells: NALM-6 (Pre-B Acute Lymphoblastic Leukemia Cell Line)
Setup: Drug Exposure, 7 Days, Mubritinib 200.0 nM
Phenotype: response to chemicals
Library: Extended Knockout Library (EKO) (CRISPRn, knockout, Cas9)
Format: Pool, positive and negative selection
Genes scored: 18998
Analysis: RANKS
Hit criterion: Score.3 (FDR) < 0.05
Study: Baccelli I (2019), PMID 31287994

Hits (3):
- GOT1 (glutamic-oxaloacetic transaminase 1): RANKS score -4.09
- HK1 (hexokinase 1): RANKS score -3.8
- SLC25A51 (solute carrier family 25 member 51): RANKS score 3.63
